Set: Genes Up-Regulated In dSPNs Of R6/2 Vs WT PMID32681824
Species: Homo sapiens
Database: Enrichr library HDSigDB Human 2021
Study: PMID:32681824
Set type: gene signatures collected for Huntington's disease research
Resource: https://www.hdinhd.org/

Genes (318):
LGI1, ARHGAP21, SGCD, NALCN, PAFAH1B1, NAV3, DOK6, GMDS, SSH2, GPATCH8, DPYD, XKR4, ERBB4, RSRC1, CTIF, GRIP1, LRFN2, KIF1B, CDH10, KCNJ3, SOBP, TRIP12, SGIP1, COL25A1, DENND1A,
PPP6R3, CHD9, UNC5C, POU6F2, TCP11L1, OLFM3, RTN3, CPEB3, UBC, EBF1, OSBPL6, ARB2A, IRF2, WWOX, BTBD9, FRMD5, SLC44A5, PPM1H, ZWINT, KLHDC10, RUFY3, SOS2, DLGAP1, CSPP1, STXBP5L,
STXBP6, DMD, DNM1, MNAT1, RNF217, CNTNAP5, KIF21A, RAB3C, KLHL1, LUZP1, MSI2, ST7L, SYN1, GREB1L, ATAD2B, GUF1, MARK3, RANBP17, KCNQ1, NEXMIF, NCOR1, SFMBT2, PPM1L, CCDC85A, ADARB2,
TRPC7, CRACD, LHFPL3, UBE3A, ELP4, CFAP54, PAN3, SGCZ, RALYL, FBXL17, QTMAN, CCSER1, ST3GAL3, PCLO, KHDRBS2, CNOT2, PRICKLE2, PCDH11X, CDC42BPA, MGAT4C, ERC1, EPB41L4B, PBX1, EXOC6B, KANSL1,
PPP2R5E, TRA2A, AGBL4, EFNA5, TENM1, TMEM117, ABLIM1, SEMA6D, SLC24A3, ITCH, EHBP1, BCL11A, PTPRZ1, NF1, STRN3, FGF12, GNAQ, CACNA2D1, CAMK2D, MIX23, DENND1B, INPP4B, NR6A1, PDSS2, PTCHD4,
ADAMTS6, KDM6A, ITGAV, MAST4, TCF4, PPP2R3A, GPM6A, FIGN, ATXN7, VPS54, KCNH7, FGD4, HDAC8, DNAJC1, HTR2C, LRFN5, GAPVD1, STK3, CLASP2, KIAA0825, EXOC4, TTC28, NR3C2, GPC6, ZNF207,
SLIT2, SCN9A, CMSS1, PDE4D, DPP6, ATXN10, PDZRN4, LIN28B, MCU, TAF15, MAST2, RIT2, FMN2, SCAPER, SMG6, SLIT1, PCDH10, ZMYM4, CUL5, ACYP2, DLC1, SNAP25, NHS, GIGYF2, SMCHD1,
MAGI2, TNRC6B, ST7, CNTN6, CACNG7, DMXL1, RNF121, BRINP3, TTR, PID1, ZNF608, BBX, PSME4, NFYC, ANO4, DNAJC6, EPHA5, CCDC88A, SENP7, FSTL5, LSAMP, BAZ2B, COG5, GNAS, MEIS1,
PPFIA2, CEP164, RTL4, MAPK10, TXLNG, PCDH19, ARID5B, ATP6V0A1, CCNL2, PCDH7, EP300, ARHGAP26, PRRC2C, NRG3, POLR2A, DSCAM, ZNF804A, ZBTB20, CDK14, NSUN7, KLF12, PARP8, YWHAE, TNR, SETBP1,
SEMA3E, LIMS1, ANKRD12, VSNL1, MT-CO3, EIF4G3, PIP5K1B, USP29, ZFHX4, MPDZ, PHIP, BTAF1, RAB28, FOXN3, HSPA5, UBB, PAM, PTPN9, ROCK1, BICD1, ANK2, OGT, CDH18, HIPK2, HSPA8,
MAGI1, CHUK, ARIH1, HCN1, DLG1, GABRB1, RALGAPA1, TMEM178B, AIG1, PDE1A, DNAAF9, CSMD2, LRCH3, ZFHX3, SNRNP48, NYAP2, NPAS3, PCDH9, FAM135B, GBF1, RGS6, PCDH11Y, EML6, MID1, L3MBTL3,
PRKDC, EXT1, UTY, SENP6, ROBO1, FMNL2, DYNC1I1, BCAS3, AFF2, MLIP, FRMD4A, STMN2, MAP2, PRKG1, NIPBL, R3HDM2, TENM3, NRXN1, WDFY3, SNRNP70, LPP, TOX, ERC2, USP34, KMT5B,
LIN7A, PRR16, GAP43, SLC8A1, EDA, EPHA6, CDH12, ENAH, DEPDC5, UNC13B, FAM193A, CREBBP, MBD5, SRGAP2, PTPRG, MAGI3, EDIL3, APC
